# CPC014 A375 6H-15-delta prostaglandin j2-10.0

Organism: Homo sapiens
Source: Enrichr library LINCS L1000 Chem Pert
Set type: genes differentially expressed after treatment with a drug or compound
Resource: https://clue.io/

Up-regulated or higher (49):
- ABR (ABR activator of RhoGEF and GTPase)
- ACSL5 (acyl-CoA synthetase long chain family member 5)
- ALDH3A2 (aldehyde dehydrogenase 3 family member A2)
- ALG8 (ALG8 alpha-1,3-glucosyltransferase)
- AMZ2 (archaelysin family metallopeptidase 2)
- AP2S1 (adaptor related protein complex 2 subunit sigma 1)
- APOC4 (apolipoprotein C4)
- APOE (apolipoprotein E)
- ASRGL1 (asparaginase and isoaspartyl peptidase 1)
- C6orf62 (chromosome 6 open reading frame 62)
- CCDC22 (CCC complex scaffolding subunit CCDC22)
- CCND1 (cyclin D1)
- CEP104 (centrosomal protein 104)
- CMAS (cytidine monophosphate N-acetylneuraminic acid synthetase)
- DICER1 (dicer 1, ribonuclease III)
- DR1 (down-regulator of transcription 1)
- ELAVL1 (ELAV like RNA binding protein 1)
- ELAVL2 (ELAV like RNA binding protein 2)
- ELF5 (E74 like ETS transcription factor 5)
- ERG (ETS transcription factor ERG)
- ERLIN1 (ER lipid raft associated 1)
- GRM1 (glutamate metabotropic receptor 1)
- GZMK (granzyme K)
- HNRNPA3 (heterogeneous nuclear ribonucleoprotein A3)
- HOMER2 (homer scaffold protein 2)
- HOXA1 (homeobox A1)
- HSP90B1 (heat shock protein 90 beta family member 1)
- IL16 (interleukin 16)
- JUN (Jun proto-oncogene, AP-1 transcription factor subunit)
- KIF5C (kinesin family member 5C)
- LAP3 (leucine aminopeptidase 3)
- LDB3 (LIM domain binding 3)
- MELK (maternal embryonic leucine zipper kinase)
- MTERF3 (mitochondrial transcription termination factor 3)
- NMT1 (N-myristoyltransferase 1)
- NPM1 (nucleophosmin 1)
- NPM3 (nucleophosmin/nucleoplasmin 3)
- NR2E3 (nuclear receptor subfamily 2 group E member 3)
- NR3C1 (nuclear receptor subfamily 3 group C member 1)
- OLFML2B (olfactomedin like 2B)
- PHGDH (phosphoglycerate dehydrogenase)
- PTK2B (protein tyrosine kinase 2 beta)
- RAD50 (RAD50 double strand break repair protein)
- STXBP1 (syntaxin binding protein 1)
- SYTL2 (synaptotagmin like 2)
- TFDP2 (transcription factor Dp-2)
- UBE2C (ubiquitin conjugating enzyme E2 C)
- WDR26 (WD repeat domain 26)
- ZNF329 (zinc finger protein 329)

Down-regulated or lower (54):
ACSBG1, ADO, AKT1, ALAS1, ALOX5AP, AMDHD2, AOX1, AP1S2, BAD, CARMIL1, CD3E, CDK10, CDKN2D, CEACAM5, CHIC2, CLCA2, CLN3, CNIH1, COPS7B, COPZ1, CSGALNACT2, CSPG4, CTAGE11P, DAXX, DNAJC1,
EBP, ECEL1, EIF2B3, ENOPH1, FOXG1, GRK3, HLA-DMA, HOXB8, IGF2R, IL6, KIAA0509, LINC01565, LSR, NALF2, NENF, NPAS2, NPRL2, OXCT1, PCM1, PIK3C2B, PIN1, POP4, PSME2, SYNRG, TAF6,
TDRD3, TP53BP1, ZNF783, ZNHIT2
